Set: Neurological pain disorder C0423704 rat GSE2636 sample 129
Species: Rattus norvegicus
Database: Enrichr library Disease Perturbations from GEO
Study: GSE2636
Set type: genes differentially expressed in disease samples or models against controls
Resource: http://www.ncbi.nlm.nih.gov/geo/

Up-regulated or higher (262):
Acat2, Acly, Acta1, Actg1, Adcy2, Adcyap1, Adra2b, Agrn, Ahnak, Aldh1a1, Anxa1, Anxa2, Ap1s1, Apod, App, Arl2, Atf3, Atp2a1, Atp5if1, Atp6v0c, B2m, Barhl2, Basp1, Batf3, Bin1,
Btg1, C1s, Ca3, Cacna2d1, Camk2d, Ccl2, Ccng1, Cd59b, Cd74, Cebpd, Ckm, Cnbp, Cnn3, Cnp, Col1a1, Col1a2, Col3a1, Col5a2, Colq, Copb1, Cox4i1, Cox6a2, Cox6c, Crmp1, Crp,
Ctss, Cyp4a8, Dbi, Dhfr, Dusp7, Dync1li2, Eaf1, Eef1a1, Eef1g, Eef2, Ehd4, Eif2s3, Eif4a2, Eno1, Entpd1, Fabp5, Foxn3, Fstl1, Ftl1, G6pc1, Gadd45a, Gal, Galm, Galr3, Gap43,
Gas7, Gfra1, Got2, Gpc1, Grk6, Grn, Gucy2c, H19, HBA1, Hnrnpa2b1, Hnrnpf, Hnrnpk, Hoxc8, Hspb1, Idh1, Ifitm3, Itgb1, Itgb4, Jun, Jup, Ldha, Lgals3bp, Litaf, Lmna, Hbbl1,
LOC100360587, LOC100361259, LOC100362110, Rps24l7, LOC100366233, RT1-T24-4, LOC361942, LOC499182, LOC499355, LOC501503, LOC683761, LOC687048, Rpl32l3, Rpl23a-ps20, Lum, Lyz2, Mal, Mdh2, Mgp, Msmo1, mt-Atp6, mt-Co1, mt-Co3, Mx1, Mx2,
Myadm, Myh1, Myh4, Myl1, Myl11, Myl12a, Mylk2, Naca, Ncam1, Ndn, Ndrg2, Neb, Ninj1, Npr2, Npy, Nr2f6, Nsg1, Oat, Or8g20b, Olr1469, OLR1696, Pabpc4, Pcp4, Pdlim1, Pfkfb4,
Pgk1, Pigz, Pkm, Pla1a, Plat, Plekha1, Plin2, Plp1, Pmp22, Ppp2ca, Prph, Prr13, Psap, Psme4, Ptgds, Ptma, Ptn, Ptp4a1, Ptpro, Pttg1ip, Qdpr, Rab11fip3, Rack1, Rala, Reg3b,
Reln, Rpl12l2, Phaf1, Rhoc, Rpl10, Rpl17, Rpl22, Rpl24, Rpl26, Rpl31, Rpl35, Rpl37, Rpl39, Rpl4, Rpl41, Rpl5, Rpl7a, Rpl9, Rplp0, Rps15a, Rps16, Rps17, Rps23, Rps25, Rps27a,
Rps27l, Rps3, Rps3a, Rps4x, Rps6, Rps8, RT1-CE12, RT1-CE16, RT1-Da, RT1-Db1, Rt1-ec2, RT1-M5, S100a10, S100a4, Scd, Scn7a, Serinc1, Serpinb9, Serping1, Sf3b1, Slc17a7, Snn, Sostdc1, Sparc, Spp1,
Sstr3, Stat5a, Stmn1, Stx1a, Sycn, Tgfbr1, Tgfbrap1, Tjp1, Tmsb4x, Tmsb15b2, Tnfrsf21, Tnnc2, Tnni2, Tnnt3, Tns3, Tpi1, Tpm1, Tprg1l, Tpst2, Tspan3, Tspo, Tuba1a, Tuba1b, Tuba1c, Tubb2b,
Tubb4b, Txnrd1, Ubc, Ucp2, Uqcrc2, Vamp2, Vgf, Vim, Ybx1, Ywhaq, Zfp36, Zfp94

Down-regulated or lower (337):
Kcns1, Prkaca, Lipa, Gtf3c1, Ratnp-3b, Sptan1, Cox4i2, Atp2b3, Fat1, Grina, Kcna1, Gsk3a, P2rx3, Dynlrb1, Hsp90ab1, Cox6a1, Selenow, Pea15, Cdk5, Rps12, Triobp, Tesc, Ndufb6, Calm1, Cyp4f6,
Slc3a1, Slc7a5, Ndufb4, Olr1523, Edf1, Psmb5, Cd81, Gnao1, Ascl2, Psmd1, Klc1, Hyal2, Atp6v1d, Mif, Dusp4, Cadps, Cdc37, Ptms, Mrfap1, Cdipt, Aldoa, Mapk3, Atp5f1d, Htr3a, Atp1a1,
Cox7a2l, Tp53, Asic3, Hbb-b1, Pygb, Calm2, Rnf112, Micos13, Tle5, Hmgcs1, Alpl, Diablo, Ywhae, Ube2a, Prnp, Tspan17, Dgkz, Ces1dl1, Stxbp1, Scn1a, Eif4h, Ckb, Clu, Ccdc124, Flot1,
Paics, Dync1i1, Nefl, Fbxo2, Ndufa6, Flot2, Epb41, Ap2m1, Cox8a, Ercc1, Pgam1, Fis1, mt-Nd1, Foxe3, Slc25a3, Napa, Ubxn1, Lysmd4, Psmb4, Chgb, Ndufb2, Cox5b, Plcd4, L1cam, Ntrk1,
Scn11a, Dcakd, Apbb1, Nrbp1, Cd82, Crispld2, Tecr, Rbl2, Eef1a2, Atp5f1e, Timp2, Acaa2, Psmb6, Cbfb, Ppp3ca, Ndufa9, Tmsb10, Anxa6, Dctn1, Fxyd2, Ywhab, Irgq, Patj, Rgs4, Bnip3l,
Dnm1, Mpc1, Map3k12, Rab13, Ebf1, Grm4, Ndufa3, Atp5f1b, Cox5a, Prx, Auh, Atp5f1c, Atp5mc1, Ywhah, Ptov1, Smim7, Kctd13, Ctsb, Ndufs6, S100b, Psmb2, Ifitm10, LOC100363434, Snap25,
Map2k6, Pcbp4, Ngfr, Ctbp1, Timm17a, Thy1, Cd151, Atp6v1f, Calr, Prune2, Ndufab1, Eno2, F2r, Iqsec1, Glul, Dync1h1, Prdx2, Kcns3, Mpz, Tma7, Gorasp1, Coa5, Rpl18a, PMF31, LOC100362049,
Ndufb10, Sparcl1, Cstb, Cbx1, Rab10, Hsph1, Tcea2, Hspa8, Pfn1, Mapk8ip2, Unc5b, Pomp, Psmc5, Drgx, Scg5, Coxfa4, Abcd3, Cryab, Thra, Cox6b1, Lenep, Fkbp1b, Use1, Resp18, Ndufs7,
Gyg1, Nptx1, mt-Nd4, Ncdn, Gaa, Fkbp3, Eif2b2, Tbxa2r, Prkar1b, Tom1l2, Crip2, Ndufb8, Cfl1, Tcp1, Hspd1, Fez1, Vamp1, Oxr1, Mdh1, Bsg, Sst, Gda, Ndrg4, Capns1, Casr,
Gpx4, Gabarap, Scg2, Ndufa5, Apoe, Crlf2, Mt3, Ndufs8, Sod1, Cpeb1, Ppp2cb, Calb2, Sncg, Elavl4, Fabp6, Synj1, Map1lc3a, Slc25a5, Smyd5, Anxa5, Atp5po, Ckmt1, Ttc3, Atp1b3, Fev,
Mbnl2, Tac1, Pfkm, Map1a, Ppp2r1a, Rps21, Cox7b, Psme2, Nrn1, Rabac1, Dynll1, Mgst3, Cyc1, Snrpn, C9h2orf69, Park7, Lgals1, Metap2, Nefh, Fabp3, Tagln3, Unc119, Got1, Syp, Hgs,
Cabp1, Ndufb9, Oaz1, Gipc1, Atp5pd, Akr1a1, Gstt2, Psmd4, Mtor, Sv2b, Tuba4a, Cox7a2, Gnb1, Aldoc, Dlg4, mt-Cytb, Cltb, Cct6a, Pfkp, Gnai2, Spock2, Mbp, Sigmar1, Rps29, Calcb,
mt-Nd5, Uqcr11, Pvalb, Mrpl3, Scn10a, Acadl, Fgf9, Cltc, Mt2, Hspe1, Ndufb3, Cyb5a, Chchd1, Arpc4, Ndufv2, Myl6b, Camkk1, Canx, Csde1, Inpp4a, Zfp580, Pip5k1c, Ndufc2, Calca, Csnk2b,
Gstm2, Reep2, Nefm, Tspan8, Cst3, Ech1, Mycbp2, Slc25a4, Psmd11, Scn1b, mt-Co2, Tnk2, Slc9a1
